Gene set: CPC003 VCAP 24H-nnc 55-0396 dihydrochloride-10.0
Species: Homo sapiens
Database: Enrichr library LINCS L1000 Chem Pert
Set type: genes differentially expressed after treatment with a drug or compound
Resource: https://clue.io/

Up-regulated or higher (68):
- ABCA5 (ATP binding cassette subfamily A member 5)
- ABL1 (ABL proto-oncogene 1, non-receptor tyrosine kinase)
- ACBD3 (acyl-CoA binding domain containing 3)
- ADH5 (alcohol dehydrogenase 5 (class III), chi polypeptide)
- APMAP (adipocyte plasma membrane associated protein)
- APOBR (apolipoprotein B receptor)
- ARHGAP28 (Rho GTPase activating protein 28)
- ASB4 (ankyrin repeat and SOCS box containing 4)
- ASRGL1 (asparaginase and isoaspartyl peptidase 1)
- ATP5PF (ATP synthase peripheral stalk subunit F6)
- ATXN10 (ataxin 10)
- BATF (basic leucine zipper ATF-like transcription factor)
- C11orf58 (chromosome 11 open reading frame 58)
- C2CD5 (C2 calcium dependent domain containing 5)
- C5 (complement C5)
- CA12 (carbonic anhydrase 12)
- CASP6 (caspase 6)
- CBFA2T2 (CBFA2/RUNX1 partner transcriptional co-repressor 2)
- CBLL1 (Cbl proto-oncogene like 1)
- CCHCR1 (coiled-coil alpha-helical rod protein 1)
- CDC14A (cell division cycle 14A)
- CDC14B (cell division cycle 14B)
- CDHR1 (cadherin related family member 1)
- CEP76 (centrosomal protein 76)
- CFAP45 (cilia and flagella associated protein 45)
- CHRND (cholinergic receptor nicotinic delta subunit)
- CIZ1 (CDKN1A interacting zinc finger protein 1)
- CLCN7 (Cl-/H+ antiporter 7)
- CLPX (caseinolytic mitochondrial matrix peptidase chaperone subunit X)
- CLTA (clathrin light chain A)
- CTSE (cathepsin E)
- CYP2C9 (cytochrome P450 family 2 subfamily C member 9)
- DLGAP1 (DLG associated protein 1)
- DLGAP4 (DLG associated protein 4)
- DNAJC9 (DnaJ heat shock protein family (Hsp40) member C9)
- DSG2 (desmoglein 2)
- ENPP1 (ectonucleotide pyrophosphatase/phosphodiesterase 1)
- EP400 (E1A binding protein p400)
- EPRS1 (glutamyl-prolyl-tRNA synthetase 1)
- GMNN (geminin DNA replication inhibitor)
- GZMK (granzyme K)
- HCCS (holocytochrome c synthase)
- HLA-DRA (major histocompatibility complex, class II, DR alpha)
- HSPA1L (heat shock protein family A (Hsp70) member 1 like)
- HTR5A (5-hydroxytryptamine receptor 5A)
- IFT122 (intraflagellar transport 122)
- JUN (Jun proto-oncogene, AP-1 transcription factor subunit)
- LMF2 (lipase maturation factor 2)
- LMO4 (LIM domain only 4)
- MAMLD1 (mastermind like domain containing 1)
- MOG (myelin oligodendrocyte glycoprotein)
- NAXD (NAD(P)HX dehydratase)
- NOTCH1 (notch receptor 1)
- P2RY14 (purinergic receptor P2Y14)
- P2RY2 (purinergic receptor P2Y2)
- PLCE1 (phospholipase C epsilon 1)
- PPP1R12B (protein phosphatase 1 regulatory subunit 12B)
- PYCR3 (pyrroline-5-carboxylate reductase 3)
- STX1A (syntaxin 1A)
- TAPBPL (TAP binding protein like)
- TAX1BP1 (Tax1 binding protein 1)
- TMEM230 (transmembrane protein 230)
- ZNF783 (zinc finger protein 783)
- ZNF787 (zinc finger protein 787)
- ZNF79 (zinc finger protein 79)
- ZNHIT2 (zinc finger HIT-type containing 2)
- ZNHIT3 (zinc finger HIT-type containing 3)
- ZNHIT6 (zinc finger HIT-type containing 6)

Down-regulated or lower (76):
ARL1 FERMT2 BTC LAGE3 TLR5 FOLH1 ASB1 RFC2 SLC3A2 PLEKHH3 CRYBB1 RETREG2 COL5A1 FMO5 ATP5MJ CDC16 CALM1 P4HA2 C2CD2 IL16 AMH CBLB GFI1B IGFBP1 ANKRD2
STAT5B BOP1 TRAM2 TOR1A JMJD6 ARL3 EED OXCT1 KIFBP ARMCX6 RPS6KA1 BAD CDKL5 BCAS1 DUSP3 GUCY1A2 ABHD2 GRK3 CD320 KXD1 IL1B ASIC2 ARHGEF2 ACO2 ILK
AP3S2 COL4A6 IL27RA ICAM1 AMD1 ABCC8 BACH1 GNAS EPHB1 GFER C3 SMC4 TGFBR2 PTPRC BGN ESS2 HAMP ATP9A HNRNPL DAXX NTRK2 GABRG2 ATP6V1D DNAH3 ADAMTS8
APOA1
